Set: CRCGN010_HEPG2_24H:C03
Species: Homo sapiens
Database: Harmonizome dataset Carcinogenome Chemical Perturbation Carcinogenicity Signatures
Description: tert-butylhydroquinone 10.0 um perturbation at 24 h in HEPG2 (Carcinogenome)
Set type: small molecule perturbation
Association: gene-small molecule perturbation associations by differential expression of gene following small molecule perturbation
Measurement: gene expression by L1000 assay

Increased expression (48):
E2F2, ABCC5, TXNRD1, LCN2, MAPKAPK2, GSTZ1, ADGRE5, ABHD6, ABCB6, CYCS, CXCL2, RPP38, JADE2, MAMLD1, NOTCH1, ABHD4, MAPKAPK5, CXCR4, SFTPB, SLC27A3, EPHB2, TEX10, AMDHD2, HERC6, PPARG,
MLLT11, SRC, POLG2, DUOX2, ATP11B, LIN7A, DIPK1A, ADO, IDE, NANOS2, IKZF1, KEAP1, BLMH, GPER1, CEP57, MYC, IL5, SUV39H2, CGRRF1, PLEKHA6, IL24, TIAM1, CIAO3

Decreased expression (29):
ZNF586, ITFG1, MRPS16, GOLT1B, MAPK13, HSPB1, KDM3A, RFC2, CCNB2, CHMP4B, TARBP1, CDC20, LOC124907782, TRAP1, HMGCS1, ZW10, TMCO1, RRP12, FAT1, STT3A, FOXO4, SLC2A6, SLC7A5, LDHD, ZNF134,
ITGB1BP1, ID2, TPBG, RND3
